A549 HESPERADIN 10NM 72H
Homo sapiens, Enrichr library Sciplex Drug Perturbation Signatures 2025

Set type: genes differentially expressed after treatment with a drug or compound
Resource: https://jaspar.elixir.no/

Up-regulated or higher (499):
ABCC1, ABCC3, ABCC4, ABLIM1, ABTB3, ACER2, ACTR2, AFF1, AGAP1, AHCYL2, AHNAK2, AKAP13, AKR1B1, AKR1C1, AKT3, ALCAM, ALDH1A1, ALDH3A1, ALDH3B1, ALPK2, AMIGO2, ANK3, ANKLE2, ANKRD28, ANKS1B,
ANTXR1, ANXA2, ANXA4, APP, ARF4, ARFGEF2, ARHGAP18, ARHGAP24, ARHGAP32, ARHGAP5, ARHGEF3, ARID4B, ARL15, ARL4C, ARRB1, ASAP1, ASCC3, ATOSA, ATP1B1, ATXN10, ATXN3, B4GALT1, BABAM2, BAZ2B, BBX,
BCAR3, BCAS1, BCAS3, BCL2L1, BICC1, BMERB1, BMP1, BMPR1B, BMPR2, BRWD3, BTBD7, C1RL, CA12, CACNA2D1, CADM1, CADM2, CAMK1D, CAPN2, CCDC146, CCNJL, CCNT2, CCNY, CD151, CDC42BPA, CDC42BPB,
CDK12, CEMIP2, CFH, CFLAR, CHD9, CHKA, CHORDC1, CLDN2, CLIP1, CLIP4, CLU, CMPK1, CNNM1, CNTN1, COL4A4, COL4A5, COP1, CPEB2, CPLANE1, CPLX2, CPNE4, CPPED1, CPSF7, CSNK1G3, CST3,
CSTPP1, CTIF, CTPS1, CTSD, CTSL, CUEDC1, CXXC5, CYP20A1, CYP24A1, CYSTM1, DCAF11, DCAKD, DDX17, DENND4C, DIAPH2, DNAJC22, DNM1, DOCK1, DOCK4, DOCK5, DSC3, DST, DSTN, DUSP16, DUSP5,
ECE1, EGFR, EGLN1, EGR1, EIF4G3, ENAH, ENSA, EPB41, EPB41L1, EPHA2, EPHX1, EPS8, EPS8L2, ERBIN, ERC2, ERMP1, EVI5, EXOC6B, FAM177A1, FBXL2, FBXL20, FBXW8, FCHSD2, FGD6, FLNA,
FN1, FNBP1, FOCAD, FOSL1, FRMD3, FXYD2, GABARAPL1, GALNT1, GALNT10, GATAD2B, GCC2, GCNT2, GDE1, GDF15, GEN1, GIPC1, GK5, GLS2, GNAS, GOLGA3, GOLGA4, GPC6, GPR137B, GPX2, GRAMD1A,
GRN, GSK3B, GULP1, H3-3B, HDAC8, HEATR5A, HECTD1, HECW1, HERC1, HGD, HIF1A, HIP1, HKDC1, HLA-E, HMGCS1, HNF1B, HSPG2, HUWE1, IFFO2, IFT88, IGF1R, IGFBP4, IL18, IL1R1, IL6R,
ILF3, INAVA, INO80D, INPP4B, ITGAV, ITPR2, JAK1, JOSD1, JUN, JUP, KCNK5, KDM5A, KDM5B, KDM6A, KIAA0319, KIAA0930, KIF1B, KLF7, KLHL5, KMT2E, KTN1, LACTB2, LARP4B, LATS2, LCLAT1,
LDLRAD4, LEPROT, LGALS3BP, LHFPL2, LIMS1, LIPH, LITAF, LMCD1, LOC102724023, LPP, LRP10, LTBP1, LUZP1, MACF1, MAML2, MAML3, MAP1B, MAP2K5, MAP3K13, MAP3K2, MAP4, MAP4K4, MAPK1IP1L, MATN2, MAVS,
MDM2, MEF2D, MEGF8, MEGF9, METAP2, MGLL, MIB1, MKLN1, MLEC, MLLT3, MLXIP, MMP24OS, MMP7, MPRIP, MUSK, MYH9, MYLK, MYO1B, MYOF, NAA35, NAMPT, NBEA, NCKAP1, NCOA1, NDUFS1,
NECTIN2, NEDD9, NFIA, NFKBIZ, NIBAN2, NPEPPS, NR1D2, NR3C1, NR4A1, NR4A3, NR5A2, NRG4, NRP1, NRP2, NT5C2, NUAK1, NUDCD3, OPA3, ORAI2, PACS1, PALLD, PAPPA, PARD3B, PATJ, PBX1,
PCCA, PCDH9, PCDHB16, PCMTD1, PCNX2, PDE3A, PDK4, PDLIM1, PDLIM5, PDXK, PDZD8, PER2, PGRMC2, PHPT1, PIK3C2A, PIKFYVE, PKD1L2, PLAA, PLCB1, PLCD3, PLCXD3, PLEKHH2, PLEKHM1, PLOD2, PLPP1,
PLPP3, PLS3, PON2, PPARG, PPP1R12B, PPP1R21, PPP2R2C, PPP2R5C, PPP6R2, PRAG1, PRDX3, PRICKLE2, PRKAR2A, PRKCE, PRKD2, PRSS23, PRXL2A, PSD3, PSEN1, PSME4, PTGR1, PTPN12, PTPRF, PTPRJ, PTPRK,
PXDN, RAB10, RAB11FIP1, RAB11FIP3, RAB1A, RAB31, RAB7A, RABAC1, RABGAP1, RAI14, RALGAPA1, RALGAPA2, RBFOX2, RBM33, RBMS2, RBPMS, REPS1, RERE, REV3L, RGS20, RHOQ, RIOK3, RNF115, RNF145, RNF220,
RNF38, ROBO1, ROCK2, RPAP2, RPS4X, RRM2B, RSF1, RSPO3, RTN4, SAMD4A, SEC31A, SENP5, SERINC1, SERPINE1, SESN1, SFTPA2, SGCD, SH3BP4, SH3PXD2A, SH3PXD2B, SIL1, SIPA1L3, SIRT2, SKAP2, SLC2A3,
SLC35F5, SLC35F6, SLC38A1, SLC6A6, SLC7A11, SLFN5, SMG6, SMIM14, SMIM29, SNX13, SNX6, SOCS4, SOCS5, SOX4, SPAG9, SPAST, SPATA6L, SPECC1, SPPL3, SQSTM1, SRC, SRPK2, SSBP3, STAT3, STAT5B,
STK38, STOM, STX4, SVIL, SWAP70, SYAP1, SYBU, SYNGAP1, SYNJ2, SYNPO, SYT1, SYTL2, TAOK1, TAOK3, TBC1D9, TCP11L1, TFPI, TGFB2, TGFBI, TGFBR1, TIGAR, TM4SF20, TMCC1, TMEM106B, TNFAIP8,
TNFRSF10B, TNFRSF10D, TNFSF15, TNKS, TNS3, TP63, TPM4, TRAM1, TRIM33, TRIM56, TRIML2, TRIO, TRPC4AP, TSC22D1, TSG101, TSKU, TSPAN3, TTC6, TXNRD1, UBAP1, UBE2H, ULK2, UQCC1, USP22, USP9Y,
UTRN, UTY, VCL, VGLL4, VPS13C, VPS13D, VPS41, VPS8, WASHC5, WNK1, WSB1, WWP1, YBX3, YIPF4, ZBTB20, ZFHX3, ZFP36L1, ZFX, ZMAT4, ZNF609, ZNF618, ZNF704, ZSWIM5, ZSWIM7

Down-regulated or lower (500):
PRMT3 SMC3 UBE2E2 ACTN4 OPHN1 SLC38A10 PARN RANBP17 SPG21 RHOA KANSL1 YWHAE FBL VPS72 PPP6R3 PTRH2 CDC123 MAP3K20 DIAPH3 ST6GAL2 MTDH RPL37A PTMS SLC12A2 GPATCH8
RPL28 SLC20A2 LAMC1 UBE3A SH3D19 PDE4D RIC8B SLC3A2 XPO1 ATE1 AGFG1 IDH1 HSP90AB1 HNRNPC TIMM50 IARS1 CHD8 ATIC PLEKHA7 SEPTIN6 HM13 KLF13 AKR1C2 MYDGF MACROD2
SUPT16H ATAD5 NUP155 PKM POLR1A TKT RPL23 LCOR BAIAP2L1 MUC5B RPSA CENPF CENPK SRGAP1 CD44 RPS12 GAPDH S100A6 RBM25 SFPQ MCM8 PRKDC FAF2 RPL8 UBE2K
TM4SF1 UBE2R2 ASH1L CACNA1D ARHGAP35 NUP205 HJURP LRP8 RAB2A ANKIB1 MCM6 LRIF1 GPBP1 ATXN2 CDKAL1 SRSF4 LSM12 WDR44 PDIA6 USP40 CDC27 COX8A PDIA3 WWC1 CEMIP
PPIB VCAN RPL27A LARP1 DROSHA ZDHHC17 PHGDH TOMM70 BRCA1 PPP4R3A FLNB RBL1 FOXK2 PKP4 TRAF3 RNF213 DDX46 TRIP12 STX8 CCDC138 ITGB5 LGR4 KIF4A DNAJC7 PDE8A
SCARB1 MPZ DMXL2 LMBR1 WWOX GSE1 UBA52 NUCKS1 NCAPG2 ALMS1 CNTNAP3B SRBD1 SIK3 RHOF LIN52 GPHN CENPP METTL16 PRKCSH HNRNPD GPCPD1 CLYBL AP3B1 SFMBT2 PA2G4
TBCD RAB3GAP2 RPLP2 SNRNP200 HSPD1 DIS3L MKI67 STIP1 SEC11A PSAT1 ACACA CCDC57 SF3B1 RUVBL2 NASP CLNS1A UBAP2 TPR GTF2I DENND5B SND1 PCLAF CEP55 UBE2D2 XRCC5
NRDC CRIM1 CHD1 FANCI PRRC2C ZNF146 WDR43 POLK DBF4B RICTOR HNRNPU CSGALNACT1 FAM135A UBTF GNAQ MELK RPL15 BRIP1 GNPDA1 POGZ COBL WWTR1 TMPO NPAS2 PIBF1
NFE2L2 CNOT1 HSPA5 EIF5AL1 EVA1C EFL1 ITGA2 PRC1 NOP58 HSP90B1 MCU GPRIN3 KMT5B KPNA4 FADS2 ERH KRT81 XIAP PIK3CB H4C3 NBAS BRCA2 MPHOSPH9 SRRM1 KYNU
SLC1A5 RNF130 MYO19 RORA RPS16 DARS1 PRRC2B KDM3B SNRPA GMDS UBASH3B ATRN RSL1D1 MAP3K21 SMC5 AKAP10 NR2C1 RPRD2 BFAR TFAP2A TMEM161A KPNB1 MRPS34 KIF11 SLC23A1
POTEF FTL NMRAL1 MZT2A ZNRF3 FAM168A MON2 RAD51B LUC7L3 BRD4 SIN3A SRP72 ELF2 NTRK3 GALNT14 MAP3K5 UCK2 CCT4 NAA25 GANAB RPL4 PFN1 AOPEP PRPF8 PDE7B
MCM4 SLC16A4 BIRC6 NUP107 EAPP ARHGAP11B LEO1 VDAC1 NEIL3 RPS21 MARK3 DNMT1 LRPPRC PRKCA KNTC1 DIAPH1 ACTG1 LDLR PAPOLA HMMR KLHDC4 RTTN ZNF652 GART NIN
GPRC5A HNRNPR BSG ANLN ASPH ATAD2 KPNA2 PTGES3 RIPK1 EML4 TOPBP1 NPM1 NCOA3 TOP2A FOXN2 PAWR OSBPL10 HNRNPUL1 GDI2 CMSS1 SNRPB RBFOX3 SBF2 NCAPD2 DNAAF5
ATRAID POLA1 AVPI1 RSPRY1 SOCS6 TTC17 PRELID2 SLC16A1 DYM NUP153 TESC SCD SPPL2A BLM NRCAM NAP1L1 PABPC1 DGKD FAM107B NUP160 LDHA MIS18BP1 TICRR ENO1 PRIM2
GCN1 AARS1 SLC39A11 VIM AKR1C3 KRT8 RPS3 SBNO1 WDHD1 MPP3 RGS3 TBC1D8 MORF4L1 U2SURP MTUS1 TBC1D5 PDE10A SETDB1 DYNC1H1 MAP4K3 SEMA3C TPX2 TMSB10 PCSK5 PARD3
THSD4 ZNF346 KIF18B CYB5B KNL1 MED13L PDE4B SPTBN1 RHOBTB1 USP32 RPS2 TPI1 LOC112694756 CEP152 YARS1 ABCC2 SREK1 USP3 SMC4 FAF1 THADA LIN9 GMPS RAD21 UNK
CENPE DOCK10 PIGL MDN1 AKAP12 INTS7 AGR2 TAF2 RALGPS2 EFNA5 HSPA9 MYO1E CERS6 RPL19 S100A10 CDK13 LIMD1 EHMT1 ATG7 LRP1B KIAA1958 TTC39B NOSTRIN DHDDS SRPK1
P4HB IGF2BP3 DTD1 PLEC MMS22L SOAT1 H2AZ2 USP37 SHLD1 TRAPPC9 HMGA1 CEP128 ANAPC16 EXOC4 ABTB2 CEP350 KIF18A SMG7 ZMYM4 SCN9A RPS29 DENND1A RRN3 FOXP1 ZFR
MCM10 ECT2 SLTM CUX1 PRPF3 FBXO17 FA2H SF3B3 VMP1 ATP2A2 RALY FANCA MUC5AC PPP2R5E TANC1 BMP6 MAPK9 EHBP1 MGST3 PSMD4 SPIDR MTHFD1 SNRPD2 PKN2 PLA2G4A
KIF14 RPLP1 DNA2 TAF15 THOC2 WDR62 TXN2 KRT18 MRRF GRAMD1B EIF3A DTL ITGA6 KDELR1 DDX56 TUBA1B TENT2 RPS11 PHACTR4 METTL15 NEO1 XRCC4 FCGBP RPS7 SAE1
